Organism: Homo sapiens
Source: Enrichr library LINCS L1000 Chem Pert
Set type: genes differentially expressed after treatment with a drug or compound
Resource: https://clue.io/

Up-regulated or higher (38):
ACSL3, ALDOC, ALOX5AP, ATF3, CDKN1A, CLEC2B, CST3, DOK5, FADS2, FDFT1, GAB2, GDF15, HMGCS1, IDS, KLK7, LMNA, LRP10, MBNL2, MEIS1, MME, MSMO1, PIK3C2B, PLAU, PODXL, PRKAR2B,
PTGS1, RBMS1, RGS4, SC5D, SERPINE1, SESN1, SLC15A2, SQSTM1, TIMM22, TNFSF10, TWF2, WT1, XIST

Down-regulated or lower (29):
- C4BPA (complement component 4 binding protein alpha)
- CCNA2 (cyclin A2)
- CDC25A (cell division cycle 25A)
- CDK1 (cyclin dependent kinase 1)
- CYBA (cytochrome b-245 alpha chain)
- DDX3Y (DEAD-box helicase 3 Y-linked)
- ERBB2 (erb-b2 receptor tyrosine kinase 2)
- EZH2 (enhancer of zeste 2 polycomb repressive complex 2 subunit)
- FGFR2 (fibroblast growth factor receptor 2)
- GRWD1 (glutamate rich WD repeat containing 1)
- IGFBP5 (insulin like growth factor binding protein 5)
- LPCAT1 (lysophosphatidylcholine acyltransferase 1)
- MAD2L1 (mitotic arrest deficient 2 like 1)
- MAL (mal, T cell differentiation protein (MAL blood group))
- NOL3 (nucleolar protein 3)
- NR2F2 (nuclear receptor subfamily 2 group F member 2)
- PPIB (peptidylprolyl isomerase B)
- PXMP2 (peroxisomal membrane protein 2)
- RBM15B (RNA binding motif protein 15B)
- RNASE4 (ribonuclease A family member 4)
- RPS4Y1 (ribosomal protein S4 Y-linked 1)
- SDC2 (syndecan 2)
- SLC47A1 (solute carrier family 47 member 1)
- SUV39H1 (SUV39H1 histone lysine methyltransferase)
- TFF3 (trefoil factor 3)
- TMEM243 (transmembrane protein 243)
- TOP2A (DNA topoisomerase II alpha)
- UBE2C (ubiquitin conjugating enzyme E2 C)
- VCAM1 (vascular cell adhesion molecule 1)

Gene set: LJP007 HEPG2 24H-bosutinib-10
